Gene set: K562 ANDARINE 1ΜM 24H
Species: Homo sapiens
Database: Enrichr library Sciplex Drug Perturbation Signatures 2025
Set type: genes differentially expressed after treatment with a drug or compound
Resource: https://jaspar.elixir.no/

Up-regulated or higher (500):
AAGAB, AARS1, AATF, ABHD2, ABI1, ABL1, ACTG1, ACVR1, ADAM10, ADAMTS3, ADGRB3, ADIPOR2, AFF1, AFG2A, AFG3L2, AGO3, AHI1, AIMP2, ANAPC16, ANKIB1, ANKRD13C, ANKRD17, ANKRD27, APLP2, APOE,
ARHGAP28, ASH1L, ASPM, ASXL2, ATP11B, ATP6V1B2, BABAM2, BCORL1, BICD1, BLMH, BMAL2, BPTF, BRIP1, BSDC1, C2CD3, CA5B, CADM2, CALR, CALU, CAMKMT, CASK, CCDC12, CCNB1IP1, CCNT2, CCSER2,
CD320, CD44, CDC37, CDC42BPA, CDC73, CDK12, CDK19, CDKAL1, CENPF, CEP72, CHCHD3, CHD8, CHID1, CLIP1, CLIP2, CLSPN, CLTC, CMSS1, CNKSR3, CNST, CNTNAP2, COA7, COG5, COPB2, COX20,
COX5B, COX6B1, CPED1, CPNE8, CREBBP, CSNK1A1, CTNNA1, CUL1, CUL4B, CUX1, CYB5B, DAND5, DCP2, DCTN2, DDIAS, DDX17, DDX55, DDX6, DEK, DENND1A, DENND4A, DIAPH3, DLC1, DLGAP5, DMD,
DNAJC11, DNAJC5, DNPEP, DOCK11, DOCK8, DST, DYNC1H1, DYNC2I1, DYNLRB1, E2F3, EDEM3, EDRF1, EEIG2, EGFL7, EHD1, EHMT1, EIF2AK2, EIF2B3, EIF3A, EIF5, ELF2, ELOVL6, EMC7, ENO1, EPB41,
EPHB6, ERC2, ERCC6L2, ERV3-1, ETNK1, EXOC4, EXOSC10, EZR, FAM13A, FAM168A, FAM184A, FAM50A, FBXL13, FBXL17, FHIT, FLOT2, FLT1, FOXK1, FOXRED1, FRS2, FSCN1, FTH1, FXYD5, FYCO1, G3BP1,
GABPB2, GAK, GALK2, GALNT10, GALNT12, GALNT15, GANAB, GAPDH, GATAD2A, GCFC2, GLG1, GNPDA1, GNPTAB, GON4L, GOSR1, GPATCH8, GRB10, GRB2, GTF2F1, GTF3C2, HADHA, HAUS1, HECTD1, HIP1, HMMR,
HNRNPC, HNRNPD, HOOK3, HSF1, HUWE1, IDH1, IGF2BP1, IGSF1, IKBKB, IMMP1L, INO80, INPP4A, INPP5B, IPO9, JPT1, KANSL2, KAT2B, KCMF1, KCNH8, KDM1A, KDM3A, KDM4B, KHDC4, KIAA0513, KIAA1958,
KIF13B, KLF3, KLF6, KLHL22, KLHL27, KPNA6, KPNB1, LAMP1, LATS1, LBR, LCOR, LNPK, LRCH3, LRP10, LTBP4, MACROH2A1, MALSU1, MAP2K5, MAP3K7, MAP4, MAP4K4, MAPK1, MAU2, MAX, MCAM,
MCUR1, MDH2, MED28, MED9, MEF2A, MICAL2, MKLN1, MLLT10, MPG, MRPL13, MRPL4, MRPS5, MSN, MTREX, MYO18B, MYO19, MYO9B, NBR1, NCAPG2, NCOA1, NCOA2, NDUFA5, NDUFAB1, NDUFAF6, NDUFB11,
NDUFV3, NEK7, NFIA, NGLY1, NIN, NIPBL, NKAP, NLK, NLRP1, NOC2L, NOL8, NPEPPS, NRXN3, NSD3, NSMAF, NSUN2, NUCB2, NUDT3, NUFIP2, NUP155, NUP62, OGA, ORAI2, ORC3, P3H1,
P4HA1, P4HB, PAFAH1B2, PAIP2, PALB2, PAQR3, PARD6B, PARN, PARP1, PARP4, PCMT1, PCNT, PDE4A, PDE4D, PDIA3, PDLIM1, PDLIM7, PDS5A, PDSS1, PDXK, PEAK1, PEX14, PHGDH, PHIP, PHRF1,
PI4KA, PIK3CA, PIP5K1B, PKN2, PMM2, POGLUT3, POLK, POLR2B, POLR3B, PPIB, PPIL4, PPM1B, PPM1G, PPP1R12B, PPP2R5C, PPP3CC, PPP4R2, PPP6R3, PRDX5, PRKDC, PRKX, PRMT7, PRR16, PRRC2B, PSD4,
PSMB2, PSMD12, PSMD13, PTGES3, PTH2R, PTPN18, PTPRS, PUM1, PUS7L, RAB28, RABGAP1, RAD51B, RALGAPB, RB1CC1, RBBP6, RBM23, RBM33, RBM6, RBMX, RERE, RGS12, RHAG, RHBDD2, RHOH, RIOK3,
RIPOR3, RMND1, RNF138, RNF19A, RNF216, RNF24, RNF38, RNPEP, ROBO2, RPAP2, RPF2, RPL14, RPL32, RPL35A, RPL4, RPLP0, RPLP1, RPS2, RPS23, RPS6KC1, RRM2, RSF1, RTF2, RYBP, RYR1,
SAMD8, SAP130, SCAF8, SDHB, SEC13, SEC31A, SEMA3A, SEPTIN7, SF3A2, SFMBT2, SFTPA2, SIK2, SIL1, SLC25A36, SLC35F5, SLC39A11, SLC3A2, SLC71A2, SLC7A1, SLMAP, SMAP2, SMARCC1, SMC3, SMYD3, SNRNP70,
SNRPD3, SNRPG, SNX6, SNX9, SORBS1, SORT1, SOX5, SPATS2L, SPIDR, SPPL2A, SPPL3, SQSTM1, SRRM2, SSR2, ST3GAL2, ST3GAL3, ST7L, STAT3, STK40, STMN1, STXBP3, STXBP5, STYXL1, SUCO, SUZ12,
TAB2, TAF1, TAF8, TANK, TBC1D2B, TBC1D5, TBK1, TBL1X, TCERG1, TCF7L2, TEAD1, TELO2, TENT4A, THADA, THAP12, THEM4, THOC2, THSD4, TIAM2, TIMELESS, TIMM23B, TLK1, TM9SF3, TMBIM6, TMED10,
TMEM108, TMEM120B, TMEM87B, TNIP1, TNRC6A, TNRC6C, TRA2A, TRAPPC12, TRIM33, TRIP12, TRMT10C, TRMT61B, TRNAU1AP, TRPM7, TTC19, TTC27, TTC28, TULP4, TXNDC12, U2SURP, UBE2G1, UBE2S, UBE3C, UBR1, UBR2,
USP1, USP33, USP34, VARS1, VPS13B, VPS54, VTI1A, WAPL, WDR33, WIPI2, XPO1, XYLB, YME1L1, YWHAG, YY1AP1, ZBTB20, ZCCHC7, ZDHHC14, ZFAND3, ZNF146, ZNF207, ZNF292, ZNF654, ZNF75D, ZZZ3

Down-regulated or lower (499):
MDM2, PARD3, SIPA1L3, TRPS1, ARL13B, TBL1XR1, NAP1L1, NR6A1, NAV1, PEBP1, DIP2B, SMG1, WWC2, CFDP1, KIF2C, TOPBP1, MED14, LPIN1, GABRE, TAOK3, H2AC6, PDE8A, FBXL20, ABCB7, SLC35F2,
FAM171A1, PHLPP1, SECISBP2L, CHD4, CSNK2A2, UVRAG, TMEM64, SNRPC, MACO1, SPRED1, H4C3, SPOP, GLYR1, ACSS2, STAG2, PMS1, AOPEP, LRP12, PLXNB2, PDZD8, SPAG9, ARHGAP35, HEATR5A, FTO, ATP13A2,
UBE2D3, METTL5, ST8SIA6, HBA1, FBXW7, FANCD2, NR2F2, ANKRD12, CCDC91, AGPAT5, LCLAT1, ZDHHC17, ADARB1, TCFL5, ACTN4, L2HGDH, TUBB, SMARCAD1, RPL29, USP6NL, NPLOC4, ZC3H7B, SLC25A21, GPHN, BUB1,
PFKFB3, RHOA, NEDD4, MOB1B, PRKCA, DIS3, ADCY8, SETD2, DDHD1, ENOX2, B3GALNT2, HLTF, TSPAN14, RAB33B, RPL19, ZNF445, SMAD2, ATG5, MTRFR, SLC19A1, NUMB, SRGN, PRPF38B, RABEPK, LARP1,
GGNBP2, ABHD3, PCM1, RNF168, HBG2, CHSY1, PSME4, KMT5A, CERS6, ZFPM2, ALDOC, NETO2, MEF2C, CFAP161, WARS1, BMP2K, GYS1, BICRAL, RAB27A, CDC7, AGPAT4, MED13L, ILF3, USP15, KRT8,
ADPGK, AIG1, ZER1, RHOT1, CANX, KIF1B, UBAC1, PRRC2C, UPF3B, NCBP1, SRPK1, GMPS, SMIM44, SLAIN2, EVL, MIA2, CTPS1, MCCC1, RANBP10, METTL16, CR1L, ARMH3, EIF4G1, TIMP1, PROC,
CDH12, DIAPH1, IGF2BP3, CREB3L2, CBL, TLK2, TUT7, HMGCS1, DHRS3, TGFB1, RFWD3, ATP1B3, GYPE, ZRANB2, PHF3, MAD1L1, NOL9, ORC4, DNM2, TNKS, ARID1A, RPN2, RALY, ZNF518A, INSIG1,
ERGIC1, PARD3B, KIF14, COMMD10, IQCB1, ST6GAL1, DCTN4, AGAP1, ITFG1, PKP4, MTR, SCARB1, ZMYND8, PPP6R2, RFX3, PRKRIP1, WDR62, EIF3I, ARFGEF1, NALF1, MACROD1, GNAS, BDP1, ETV6, NPAT,
GSTCD, GSR, SATB2, DGCR2, ITSN2, KNTC1, TAF15, LGR4, PABPC1, COX8A, KIF5B, PLEKHH2, RNGTT, NUP210, UXS1, GAB2, ENPP3, ATAD2B, BAZ2B, MTOR, PRKAR2B, ADNP, MAML2, LIN28B, RNF34,
TCF12, KPNA1, SNX1, VWDE, CCT6A, GALNT1, MBOAT2, HELZ, SLC6A8, PPHLN1, GOLPH3, UBE2R2, CREB5, ATXN10, AK1, ZC3H12C, PHC2, MEIS2, RBM15, SLC2A3, ZDHHC5, SNRNP40, NUP42, SRSF7, RAD9A,
PLCL1, NUP107, PLA2G12A, KYNU, MRTFA, ABL2, RNF111, TMSB10, PICALM, SLC12A6, DPY19L1, BIRC6, CRADD, AGO2, NFATC3, MECP2, RC3H2, DCAF10, QSOX1, APTX, MND1, SGMS1, R3HDM2, AHNAK, RAB7A,
DLG1, PARVB, CA8, POT1, UBL4A, RTN3, QKI, CBFA2T2, PRKCSH, POLA1, DCAF5, AHCYL2, ANKRD28, NDUFAF2, MARCHF3, NEBL, MINDY3, JMJD1C, AKIRIN1, VPS13D, TET3, EEF2K, TAOK1, CSPP1, ATP6AP1,
DEAF1, HBG1, MED13, ATP11A, ARHGAP6, SMAD3, BCOR, LTBP1, BAZ1A, WRN, USP47, CEP170, ARHGAP21, ARL15, CEP128, UBE2D2, IFRD1, VCL, ANP32A, PPM1D, YES1, TMEM41B, PTPRC, CATSPER2, STEAP1B,
POLR1A, SUSD1, EXT1, PELI1, RABGAP1L, DNMT1, AGFG1, NT5C2, TPP2, SPTBN1, RPL30, GAPVD1, CERT1, CLEC16A, BCAT1, ECI2, MRTO4, ELL2, ROCK2, DIDO1, NR2C1, HBE1, CSNK1G2, ESD, KIDINS220,
DDX50, HDAC8, TERF2, RELN, PANK2, ABCB10, HSPG2, NFATC2IP, GSE1, EPS15, SCAND3, NIBAN1, GFOD1, GSK3B, ZMYM4, PPP2R5E, REEP3, SSBP3, TOR1AIP2, STAU1, SMCHD1, AMOTL1, LEPROT, WNK1, MBD5,
ITCH, SLC2A1, OLA1, P2RX1, ANO10, MYO1E, ESYT1, CTBP2, SCLT1, GATD1, CRKL, BMPR2, RNF217, MMP12, SRPK2, TMEM184B, TFDP2, SCFD1, MBNL1, MAN1A1, TAF1D, PKM, IGF1R, ANTXR2, HSPD1,
SH2B3, KIF21A, ZNF609, MLXIP, STIL, PAN3, NMU, TMEM164, TM9SF4, ARID4B, TYW1B, RPS6KA3, UBN2, LPGAT1, USP32, CUL3, HPCAL1, RUNX1, AFDN, TRPC4AP, MDN1, SENP6, KMT2E, PTPRA, PRPF8,
SS18, LAMB1, ZEB2, MAST2, TOP2B, LRPPRC, CBR4, ZC3H13, SLC10A7, CIP2A, DGLUCY, GALNT5, ENSA, DIP2A, RHD, KANSL1, YTHDF2, IARS2, ATP2A2, CASS4, ZNF496, ARL6IP6, PIBF1, GPC5, HS2ST1,
MCM8, RPS16, CTDSPL, ADAMTS6, NFAT5, REV3L, UBXN2A, GATAD2B, KMT2C, FOXK2, LUZP1, RNF149, UBE2E1, FKBP5, ITGB1BP1, WWP2, RBBP4, SQLE, CYRIB, EZH2, HNRNPR, NIBAN2, IGF2BP2, GNB1, RHOBTB3,
ELOF1, NSD1, ANKRD10, PGM3, UBXN7, THRAP3, TMEM131, LAPTM5, GMPR, BAZ2A, RAP1B, BCAS3, ZFC3H1, RAD23B, VOPP1, WAC, FOXN2, MACC1, CENPI, IST1, CNOT10, LCORL, CKAP5, UBP1
